# PHF12

Organism: Homo sapiens
Source: Harmonizome dataset CM4AI KOLF21J CRISPRi Gene Perturbation Atlas
Set type: gene perturbation
Association: gene-gene perturbation associations by differential expression of gene A following perturbation of gene B
Measurement: gene expression by RNA-seq

PHD finger protein 12.  (NCBI Entrez Gene Database, 57649)

Increased expression (225):
SPMIP7, RNF133, FCN3, IFITM10, SPATS1, AVP, MYH13, GLRA3, CHI3L2, BSX, MUC1, TBC1D26, ASB12, C5AR1, SCNN1B, GDPD3, SYT15B, PMP2, RAB40A, TYR, NMBR, ASCL1, NLRP3, ADGRE1, SLC22A11,
CCNB3, KLHL35, PDYN, CD6, PGA4, KLRK1, COLEC10, SPOCK2, IGFL2, ROBO4, C8orf48, CES5A, CD3G, SPDEF, GPT, MAS1, RNASEL, RAC2, SSX3, CCL5, MAGED4, KHDC3L, TRIM77, TRIM74, NUGGC,
SSTR4, PAX3, S100A3, AMPD1, TBC1D3I, GBP3, CD300LF, GPR35, CADM2, MYH6, VN1R1, VN1R2, CEACAM6, SELP, H3-5, CCN3, DPEP2NB, LRRC8C-DT, TMDD1, LHFPL7, ARMH2, TMEM225B, GARIN1A, AJM1, ABCC12,
PROZ, SRPK3, MEOX1, ZNF280A, LRTM3, H2BC3, ARL5B, RHOXF2, OASL, PCDHA2, PGC, CREB3L3, CCR3, RTL1, GATA3, RNF183, SOAT2, PTCHD3, PGLYRP2, TACR2, CLDN22, OR2A1, TCEA3, FCN1, ZMYND10,
RIMS2, HUS1B, TBC1D21, PRR15L, ACKR1, PSKH2, SLC7A4, MAB21L1, PATE1, ANKRD2, MSLN, CLCNKA, CMTM5, GLOD5, CNTF, KCNK4, ERICH4, EDN2, CERKL, FNDC9, ADGRA1, KLHL1, A3GALT2, ARR3, HHLA2,
CRYBB2, ANKRD66, KCNC2, FOXN4, TTC36, TMPRSS15, GPRC5D, ALDH3A1, RAB7B, LY6G6D, LPA, ADCY4, LMX1B, MUC7, SLC17A2, RIIAD1, HLA-DQB2, C5orf46, DRD5, DBH, AKR7A3, KISS1, IFITM5, PTPN20, PPP1R3G,
TGM3, C8orf89, PADI6, P2RX2, CA9, AQP5, HYKK, IL3RA, TIMELESS, CALCB, RNFT1, UGGT2, B3GALT4, RNF145, IGF2BP1, SCN9A, GBE1, HARBI1, STX18, NPEPPS, NUCLEOLIN, ZNF770, KIRREL3, FXR2, GALC,
SLC25A17, CUEDC1, ADAM20, SENP5, POLR3K, NELFCD, PTGER3, TMEM82, ENPEP, ZMAT5, MCMBP, KLF8, STX19, ZNF804A, PCP4L1, GNRH1, ENPP3, RAD9B, CFAP47, ZNF92, ZBTB2, FERMT1, LARP4, SNED1, MAGI2,
LIG3, MRPL16, NDUFS7, SP3, RPS6KB2, MRPS28, ADGRB3, CXorf38, HDAC5, CPSF3, RLIM, CSPG4, THOC1, NKAIN3, BCAR1, TNS3, KBTBD11, GPX8, NLRP12, ATL3, EPHB2, ACTR3B, TCF7, ZNF214, ANGPT2

Decreased expression (107):
IFI16, ZSCAN22, CHST13, KLK13, ABCG4, CLIC2, PTX3, CATSPERD, TACSTD2, SPATA12, RPL12, REP15, B4GALT6, SMPDL3A, RAMP3, ALDH8A1, PODN, APOL1, TAFA3, IER5L, GNA15, LOC105378220, CEP295NL, LRRC61, TMEM121,
ODAD1, XKR3, ACE2, PCDHA7, KLHL31, TENT5D, LRRC56, OR56A1, CNGB3, DAPL1, TG, CAMK2B, C11orf16, OR52N2, BHMT, CEBPA, IP6K3, ARL9, TMED2, ZNF671, SPCS1, PLD6, ZNF324, PODNL1, MIPEP,
PDK1, CFAP20DC, RTTN, KIFC2, RNF146, SYNDIG1L, MRPL12, TAF1A, ARF4, PDLIM1, ATP5PF, CFAP69, C1orf53, PRRT1, SULT1C4, PIERCE2, TDRD7, BAZ1A, CABYR, USHBP1, HAUS4, MIEF1, EVA1C, LIG4, NYNRIN,
DNAJC24, SAMD10, CRIP3, WNT5B, C1orf210, CCNI, SYNGR2, GPNMB, RPUSD2, UGCG, VDAC3, MIA2, DSCAML1, CHMP7, MEX3D, AMT, ZDHHC11B, ICAM1, CISH, POLR2A, CPT1A, CAV2, STAT2, ATIC, IGF2R,
HYAL1, CLASRP, MIX23, GPR27, TIMP1, CFAP418, TMEM250
